Gene list: SEC22C
Organism: Homo sapiens
Source: Harmonizome dataset CM4AI KOLF21J CRISPRi Gene Perturbation Atlas
Set type: gene perturbation
Association: gene-gene perturbation associations by differential expression of gene A following perturbation of gene B
Measurement: gene expression by RNA-seq
SEC22 vesicle trafficking protein homolog C (S. cerevisiae). This gene encodes a member of the SEC22 family of vesicle trafficking proteins. The encoded protein is localized to the endoplasmic reticulum and may play a role in the early stages of ER-Golgi protein trafficking. Alternatively spliced transcript variants encoding multiple isoforms have been observed for this gene. [provided by RefSeq, Jan 2011] (NCBI Entrez Gene Database, 9117)

Increased expression (234):
DAO, CYP2E1, NCMAP, PGAM4, MILR1, CNTNAP4, KRT28, RIMBP2, TNFSF15, NRAP, SPINK4, GNLY, RP1L1, FAM43B, CLDN9, PCDHB12, RS1, SCARA5, COL19A1, ENPP3, CFAP74, CARD18, LRRC14B, NME5, AADACL3,
COPZ2, LRRC63, RHO, LOC105378220, ABCA4, TMEM132C, ZNF804A, TECTB, MIXL1, PSCA, MS4A14, C1orf146, MUC5B, GDNF, TUBB8, KCNRG, SLC26A1, ANKRD34A, PTGFR, ADAMTSL5, ABCG5, ERAP2, ZC3H11C, GPR33, RHCG,
ELOVL3, APOBEC3A, MIOX, RTL1, OR51M1, KCND3, HTR3B, CLDN14, ANGPTL8, CCNQ, CIMIP7, LOC124903233, H3C13, RAMACL, SMIM35, CCDC197, CHCT1, KASH5, LORICRIN, POU2F3, DLK1, SOAT2, MIA, SLC45A2, LOC124901449,
GDF10, AWAT1, ADGRG1, SP140, LIX1, SCN10A, APOBEC4, ARHGEF38, TBX5, PCDHGC3, ROPN1, PINLYP, LRRC72, STARD6, VCX3A, PGA5, S100G, CDSN, CLIP4, CCL19, SIGLEC11, TFAP2D, KRT1, SLCO2B1, ACOX2,
PRR35, GFI1B, CHIT1, ATP10B, MBOAT4, FZD1, RUFY4, SLFN12L, PKDREJ, MAGEB17, PAG1, TBPL2, PGR, GNA15, UTS2B, SLC6A13, TREH, MAB21L2, ODF1, C22orf42, SERPINA5, CHI3L2, COMP, XKR3, KAZALD1,
KLK12, DYDC1, KLK11, EFCAB3, PIH1D1, HHATL, CXCR4, DCLK3, TMIGD2, FGF7, TTC36, GOLGA8T, LYZL4, ADAM18, GPRC6A, TSKS, MS4A12, GCM1, TGM1, ADAM20, PCDHGA12, ZCCHC12, TMEM52B, HOXD13, OR52N2,
LRRC24, CCDC170, PTCRA, RNF224, SLC38A3, CARD6, TSPAN32, MOS, NUTM2D, PSG8, GSC2, ANKRD33, DDX4, CYP2D6, RBM4, CALML4, CAPG, EMSY, CCDC181, B3GAT1, YBX3, CALM2, RHOBTB3, EBNA1BP2, OSBPL7,
H3C6, LGALS3BP, ANAPC16, LRRC58, KLHL14, POU5F2, POP7, YLPM1, APELA, ETV7, COG3, MINK1, H2BC26, TMPRSS6, DUSP23, FURIN, SORBS1, BLCAP, C1GALT1, ARHGAP28, KCND2, TK1, ZNF316, RBM18, NRXN1,
KIAA1586, EFNA3, PDE12, SNRPG, DNAJC1, RHOA, MIA3, LMO2, CCNA1, FLT4, VSTM2L, FNDC11, SAP30L, NUDT7, NDUFA2, TBCB, YKT6, C6orf47, HPF1, IL15RA, NUCB1, EIF2B3, NUP153, GCN1, ANGEL1,
FUBP1, ACTN3, ATG2B, PKNOX1, SNAP47, AP5M1, PGBD1, FBXO10, FAAH2

Decreased expression (117):
- KLF5 (KLF transcription factor 5)
- NIPAL2 (NIPA like domain containing 2)
- RAB40A (RAB40A, member RAS oncogene family)
- ADAMTS5 (ADAM metallopeptidase with thrombospondin type 1 motif 5)
- LPAR4 (lysophosphatidic acid receptor 4)
- SPAG4 (sperm associated antigen 4)
- NEFM (neurofilament medium chain)
- SS18L2 (SS18 like 2)
- GSDME (gasdermin E)
- SULT1C2 (sulfotransferase family 1C member 2)
- CPTP (ceramide-1-phosphate transfer protein)
- PNPLA7 (patatin like domain 7, lysophospholipase)
- PIM1 (Pim-1 proto-oncogene, serine/threonine kinase)
- C11orf86 (chromosome 11 open reading frame 86)
- HSD3B7 (hydroxy-delta-5-steroid dehydrogenase, 3 beta- and steroid delta-isomerase 7)
- CA1 (carbonic anhydrase 1)
- GNAT2 (G protein subunit alpha transducin 2)
- RPL3L (ribosomal protein L3 like)
- ZNF324B (zinc finger protein 324B)
- CHL1 (cell adhesion molecule L1 like)
- ICAM2 (intercellular adhesion molecule 2)
- GPR179 (G protein-coupled receptor 179)
- SYCP3 (synaptonemal complex protein 3)
- VSTM2B (V-set and transmembrane domain containing 2B)
- IL6ST-DT (IL6ST divergent transcript)
- IHO1 (interactor of HORMAD1 1)
- CFAP299 (cilia and flagella associated protein 299)
- LMNTD2 (lamin tail domain containing 2)
- BDKRB2 (bradykinin receptor B2)
- ZNF441 (zinc finger protein 441)
- KLRF1 (killer cell lectin like receptor F1)
- SUMO4 (small ubiquitin like modifier 4)
- FAM178B (family with sequence similarity 178 member B)
- ZBTB16 (zinc finger and BTB domain containing 16)
- TFPI (tissue factor pathway inhibitor)
- GJA5 (gap junction protein alpha 5)
- GJA4 (gap junction protein alpha 4)
- SPMAP2L (sperm microtubule associated protein 2 like)
- NXPH4 (neurexophilin 4)
- ADRA1D (adrenoceptor alpha 1D)
- SLC34A2 (solute carrier family 34 member 2)
- CLIC2 (CLIC family member 2)
- PCDHB15 (protocadherin beta 15)
- BCL2L10 (BCL2 like 10)
- IP6K3 (inositol hexakisphosphate kinase 3)
- TEX19 (testis expressed 19)
- NGFR (nerve growth factor receptor)
- LYPD5 (LY6/PLAUR domain containing 5)
- SIAH3 (siah E3 ubiquitin protein ligase family member 3)
- PCDHGA8 (protocadherin gamma subfamily A, 8)
- TSPAN16 (tetraspanin 16)
- THEM6 (thioesterase superfamily member 6)
- SYT5 (synaptotagmin 5)
- ATP2A1 (ATPase sarcoplasmic/endoplasmic reticulum Ca2+ transporting 1)
- AKAP5 (A-kinase anchoring protein 5)
- H2AC20 (H2A clustered histone 20)
- ADRA2C (adrenoceptor alpha 2C)
- INPP5J (inositol polyphosphate-5-phosphatase J)
- C4orf33 (chromosome 4 open reading frame 33)
- ETS1 (ETS proto-oncogene 1, transcription factor)
- PRKCI (protein kinase C iota)
- SDF2 (stromal cell derived factor 2)
- PPT1 (palmitoyl-protein thioesterase 1)
- TFAM (transcription factor A, mitochondrial)
- PSMC6 (proteasome 26S subunit, ATPase 6)
- DHX15 (DEAH-box helicase 15)
- DDX47 (DEAD-box helicase 47)
- SERF1B (small EDRK-rich factor 1B)
- CASP10 (caspase 10)
- TRIM38 (tripartite motif containing 38)
- RHOB (ras homolog family member B)
- OPA3 (outer mitochondrial membrane lipid metabolism regulator OPA3)
- CEBPD (CCAAT enhancer binding protein delta)
- SLC2A14 (solute carrier family 2 member 14)
- UNC93B1 (unc-93B1 regulator of TLR signaling)
- HPD (4-hydroxyphenylpyruvate dioxygenase)
- SLC5A2 (solute carrier family 5 member 2)
- OXCT2 (3-oxoacid CoA-transferase 2)
- CAMK2A (calcium/calmodulin dependent protein kinase II alpha)
- ANKRD54 (ankyrin repeat domain 54)
- BROX (BRO1 domain and CAAX motif containing)
- CENPA (centromere protein A)
- ZNF548 (zinc finger protein 548)
- CLDND1 (claudin domain containing 1)
- SH3D19 (SH3 domain containing 19)
- NEK1 (NIMA related kinase 1)
- IVD (isovaleryl-CoA dehydrogenase)
- ZNF254 (zinc finger protein 254)
- ZNF75A (zinc finger protein 75A)
- TNFRSF1A (TNF receptor superfamily member 1A)
- LRRC37B (leucine rich repeat containing 37B)
- ABCA3 (ATP binding cassette subfamily A member 3)
- CDHR2 (cadherin related family member 2)
- CACNA1G (calcium voltage-gated channel subunit alpha1 G)
- KBTBD12 (kelch repeat and BTB domain containing 12)
- ABCB10 (ATP binding cassette subfamily B member 10)
- RAPGEF1 (Rap guanine nucleotide exchange factor 1)
- RCBTB1 (RCC1 and BTB domain containing protein 1)
- SEC22C (SEC22 homolog C, vesicle trafficking protein)
- TNXB (tenascin XB)
- FER1L5 (fer-1 like family member 5)
- ADA2 (adenosine deaminase 2)
- OPCML (opioid binding protein/cell adhesion molecule like)
- ICAM1 (intercellular adhesion molecule 1)
- TRPC6 (transient receptor potential cation channel subfamily C member 6)
- CCDC74B (coiled-coil domain containing 74B)
- GABBR2 (gamma-aminobutyric acid type B receptor subunit 2)
- MROH8 (maestro heat like repeat family member 8)
- MTG1 (mitochondrial ribosome associated GTPase 1)
- PTPRJ (protein tyrosine phosphatase receptor type J)
- GLG1 (golgi glycoprotein 1)
- MED20 (mediator complex subunit 20)
- GCLC (glutamate-cysteine ligase catalytic subunit)
- BTBD9 (BTB domain containing 9)
- ARHGEF17 (Rho guanine nucleotide exchange factor 17)
- SUMF1 (sulfatase modifying factor 1)
- TAF3 (TATA-box binding protein associated factor 3)
